Organism: Homo sapiens
Source: CM4AI KOLF21J CRISPRi Gene Perturbation Atlas, Harmonizome

Up-regulated genes (218):
ABCC12 ABCG4 ABCG5 ADAD2 ADGRB2 ADIPOQ ADIRF ADRA1B AIM2 AIPL1 ALDH18A1 ASIC4 B4GALNT2 BIN2 BTNL3 C18orf63 C1QL2 C22orf42 C3orf49 C5AR2 CAB39L CAPN8 CATSPER1 CBLIF CBLN3
CCM2L CCNP CDKN2C CETP CFAP157 CFAP45 CFHR3 CFL2 CHRM4 CIMAP1D CITED1 CMTR2 CRTAM CRYBA1 CRYBB3 CTSF CXCR5 CYP26B1 CYP2A6 CYP3A4 CYP3A7 DBH DDX4 DEF8 DNASE2B
DOK5 DYM EFCAB12 EIF2S3B EIF4H ELOVL1 ERICH3 ERVFRD-1 ETS1 FABP12 FABP5 FAM240A FAM90A12 FGF6 FMO2 FOLR3 FOXE3 FPR3 GALNTL5 GAPDHS GARIN1A GDPD4 GOLGA6B GORASP2 GPT
H3C3 HAVCR1 HES7 HS2ST1 HSPB7 HSPB9 IL12RB2 IL1RN IL2RA IL9R INSM1 IQCF3 IQCN IRGM ITGA8 ITGAL ITGB6 JAML KCNA2 KCNE1 KCNE2 KCNU1 KRT72 KRT80 LAMP3
LAT2 LCN10 LCN15 LGI1 LSR LTB4R2 MAFF MAPK15 MAVS MEIG1 METAP2 MGP MINDY4B MRM2 MRPS22 MSANTD1 MSI1 MT1H MUC13 MYF5 NCCRP1 NCR3 NDRG1 NF2 NOTCH2NLB
NPIPB9 NRIP2 NUMA1 NUPR1 NUTF2 ODAM OLFML1 OR13G1 OTC OTOF OTOP3 OXGR1 P2RX3 PAPOLG PARP6 PCDHA3 PF4V1 PGLYRP2 PIAS4 PLA1A PLA2G1B PRAMEF12 PRR18 PRSS33 PXDC1
RASAL3 RBBP8NL RCOR1 REEP1 RFT1 RNF183 RPA4 SCNN1B SECTM1 SERPINB3 SETD2 SH3TC1 SHCBP1L SIGLEC5 SLC17A8 SLC30A2 SLC32A1 SLC39A2 SLC7A4 SLFN5 SLX1B SPDYC SPDYE4 SPI1 SPIDR
SPMAP2L SSX1 SSX3 STIP1 SULT1A4 SUPT20HL1 SVOP SYNGR4 SYTL4 SZT2 TAS2R19 TAS2R60 TBC1D21 TBC1D26 THEM5 THRSP TLDC2 TLX2 TMEM176B TMEM238L TMEM242 TMPRSS11A TNFRSF10B TRAM1L1 TRAPPC11
TREH TRPM5 TTLL2 TYROBP UBQLN4 UCN USP26 VKORC1L1 WNT11 WNT7B WNT8B WTAP XAF1 XPC ZBED6 ZMYND15 ZNF160 ZNF541

Silenced gene: ZHX2
